# tanespimycin-5578

Organism: Homo sapiens
Source: Harmonizome dataset CMAP Signatures of Differentially Expressed Genes for Small Molecules
Set type: small molecule perturbation
Association: gene-small molecule associations by differential expression of gene following small molecule perturbation
Measurement: gene expression by microarray

Increased expression (99):
- OSBPL1A (oxysterol binding protein like 1A)
- ZNF10 (zinc finger protein 10)
- NBL1 (NBL1, DAN family BMP antagonist)
- HERPUD1 (homocysteine inducible ER protein with ubiquitin like domain 1)
- SLC5A3 (solute carrier family 5 member 3)
- SRCAP (Snf2 related CREBBP activator protein)
- ZNF329 (zinc finger protein 329)
- SORBS1 (sorbin and SH3 domain containing 1)
- PMAIP1 (phorbol-12-myristate-13-acetate-induced protein 1)
- SIRT5 (sirtuin 5)
- DNAJA1 (DnaJ heat shock protein family (Hsp40) member A1)
- GP2 (glycoprotein 2)
- DNAJB4 (DnaJ heat shock protein family (Hsp40) member B4)
- MAPRE3 (microtubule associated protein RP/EB family member 3)
- PPID (peptidylprolyl isomerase D)
- HSPA6 (heat shock protein family A (Hsp70) member 6)
- NR3C1 (nuclear receptor subfamily 3 group C member 1)
- HSPH1 (heat shock protein family H (Hsp110) member 1)
- TPP1 (tripeptidyl peptidase 1)
- BAG2 (BAG cochaperone 2)
- POPDC3 (popeye domain cAMP effector 3)
- ZNF227 (zinc finger protein 227)
- NUP50 (nucleoporin 50)
- MAPK11 (mitogen-activated protein kinase 11)
- MLLT11 (MLLT11 transcription factor 7 cofactor)
- NAP1L2 (nucleosome assembly protein 1 like 2)
- ITGA9 (integrin subunit alpha 9)
- BST2 (bone marrow stromal cell antigen 2)
- TES (testin LIM domain protein)
- CPEB3 (cytoplasmic polyadenylation element binding protein 3)
- CASP4 (caspase 4)
- STIP1 (stress induced phosphoprotein 1)
- FGFR2 (fibroblast growth factor receptor 2)
- ADCY7 (adenylate cyclase 7)
- EPN1 (epsin 1)
- DYSF (dysferlin)
- NPR1 (natriuretic peptide receptor 1)
- ZNF419 (zinc finger protein 419)
- KRT16 (keratin 16)
- CSRP2 (cysteine and glycine rich protein 2)
- MED16 (mediator complex subunit 16)
- DCBLD2 (discoidin, CUB and LCCL domain containing 2)
- GJA9 (gap junction protein alpha 9)
- CCNJL (cyclin J like)
- CNTN5 (contactin 5)
- ULBP2 (UL16 binding protein 2)
- RGS2 (regulator of G protein signaling 2)
- SPIB (Spi-B transcription factor)
- ING4 (inhibitor of growth family member 4)
- WDR59 (WD repeat domain 59)
- RFPL2 (ret finger protein like 2)
- SEMA4G (semaphorin 4G)
- MDM2 (MDM2 proto-oncogene)
- MAP1B (microtubule associated protein 1B)
- SNAP23 (synaptosome associated protein 23)
- CCNG2 (cyclin G2)
- DNAJB5 (DnaJ heat shock protein family (Hsp40) member B5)
- FSCN2 (fascin actin-bundling protein 2, retinal)
- GADD45GIP1 (GADD45G interacting protein 1)
- CHRM3 (cholinergic receptor muscarinic 3)
- PSAT1 (phosphoserine aminotransferase 1)
- LDLR (low density lipoprotein receptor)
- HSPA4L (heat shock protein family A (Hsp70) member 4 like)
- SEL1L (SEL1L adaptor subunit of SYVN1 ubiquitin ligase)
- DNAJB1 (DnaJ heat shock protein family (Hsp40) member B1)
- DGAT1 (diacylglycerol O-acyltransferase 1)
- RNASE4 (ribonuclease A family member 4)
- NPR3 (natriuretic peptide receptor 3)
- FAABTP (fatty acid amide binding transmembrane protein)
- ALS2CL (ALS2 C-terminal like)
- RRN3P1 (RRN3 pseudogene 1)
- HSPA1A (heat shock protein family A (Hsp70) member 1A)
- TRIM2 (tripartite motif containing 2)
- MBNL2 (muscleblind like splicing regulator 2)
- MAN1A2 (mannosidase alpha class 1A member 2)
- SH3BGR (SH3 domain binding glutamate rich protein)
- IL6R (interleukin 6 receptor)
- P4HA2 (prolyl 4-hydroxylase subunit alpha 2)
- ZNF235 (zinc finger protein 235)
- CHORDC1 (cysteine and histidine rich domain containing 1)
- MXD4 (MAX dimerization protein 4)
- UCHL1 (ubiquitin C-terminal hydrolase L1)
- DDIT4 (DNA damage inducible transcript 4)
- PHLPP2 (PH domain and leucine rich repeat protein phosphatase 2)
- OPLAH (5-oxoprolinase, ATP-hydrolysing)
- SLC7A11 (solute carrier family 7 member 11)
- KCNJ5 (potassium inwardly rectifying channel subfamily J member 5)
- RBM12B (RNA binding motif protein 12B)
- GJB5 (gap junction protein beta 5)
- DTX2 (deltex E3 ubiquitin ligase 2)
- MRTFA (myocardin related transcription factor A)
- FGL2 (fibrinogen like 2)
- TNFSF9 (TNF superfamily member 9)
- TNIK (TRAF2 and NCK interacting kinase)
- ZNF165 (zinc finger protein 165)
- COBLL1 (cordon-bleu WH2 repeat protein like 1)
- TPMT (thiopurine S-methyltransferase)
- SERPINH1 (serpin family H member 1)
- BIN1 (bridging integrator 1)

Decreased expression (99):
AXIN1, CHAC1, C1QTNF3, TICAM1, MID1IP1, INAVA, PPM1F, AHDC1, DUSP2, HOXA4, GNAZ, XRCC3, JUNB, ST3GAL1, ONECUT2, NCAM2, RPL23AP32, RNPEPL1, PPRC1, OR7E47P, KLF10, BAHCC1, STX1A, EGR3, PRKCD,
KLF11, MCOLN1, ANP32A-IT1, HIVEP1, FAM30A, MATK, PCF11, ANKZF1, RASSF8, TMEM120B, C5AR2, ITGA10, PGBD5, MMP15, SLC26A6, FAM120C, LOC390998, P2RY2, ACVR2B, PIK3R2, WDR76, PODXL2, RBM14, CTNNBIP1, HS1BP3,
PLXNA3, DDX43, CDADC1, IPO13, SNAPC2, CYP1A1, LIN7A, CCNT1, LRRC49, CLMN, TRPV1, POLR1F, ID1, SNAPC4, MAPKBP1, EXD3, RAPGEFL1, HOXC13, PTPRU, SETD6, NFKBIA, SYTL2, PMS1, SLC9A1, RGS16,
ANKRD36B, CD82, RAB33B, MYC, LRFN4, IER2, SCO2, DNAAF2, GPR19, EEIG1, SPHK1, ADGRG2, CYP26A1, RPS6KA5, RFNG, RHPN1-AS1, TERF2, SEMA4C, SMAD7, NALF2, ACKR3, DBNDD1, BIK, ZXDC
